Set: Lipoic acid_RPMI-7951
Species: Homo sapiens
Database: Harmonizome dataset Tahoe Therapeutics Tahoe 100M Perturbation Atlas
Description: Lipoic acid perturbation in RPMI-7951 cell line (Tahoe Therapeutics)
Set type: drug perturbation
Association: gene-drug perturbation associations by differential expression of gene following drug perturbation
Measurement: gene expression by RNA-seq

Increased expression (100):
HSPA5, CXCL8, ABL2, EXT1, IGFBP3, HDAC9, ZBTB38, GOLGB1, GBE1, ZSWIM6, SOD2, H1-0, HSP90B1, NFATC2, ZFAND3, HIVEP2, PPP1R15A, HUWE1, ANKRD11, ARIH1, ASPH, SERPINE1, TFPI2, EGR1, BHLHE40,
INTS6, PDLIM5, PTK2, DCBLD2, KYNU, ZC3HAV1, CDK13, RAB7A, CUL3, DST, MBD5, SMYD3, HNRNPA2B1, RALY, NAMPT, NFAT5, MYO9A, ANXA2, GARS1, HERC4, NFKBIZ, NCOA3, MACF1, TAF1, TOP1,
RBM39, CLINT1, SAMD4A, HDLBP, GFPT2, HNRNPU, SFPQ, BBS9, CTSB, ASH1L, NAV2, DNAJC3, IARS1, NPAS2, SPTAN1, SDCBP, KPNA4, ZC3H11A, PTPN1, DENND4A, PEAK1, SERPINE2, STT3B, KCNMA1, CALM2,
MAGI2, AKAP12, SMAD3, PTPRM, ATP2B1, CRY1, NUMB, OGT, SLIT2, SYNE1, RAD51B, GOLGA4, CPEB4, RERE, RPS3, APP, LTBP1, PMM2, DOCK5, KIAA1217, PMEPA1, TUT7, THBS1, PGM3, CRIM1

Decreased expression (100):
COL1A2, COL1A1, TIMP3, NDRG1, SPARC, STAT1, TMSB10, ZMYND8, HLA-B, PDE4D, ITGB1, RBPJ, PGK1, STC1, FTL, MEF2A, IFI6, CD109, GAPDH, IFI16, NRP1, FN1, DLG1, SETD5, MT2A,
EIF2AK2, SSH1, TOP2A, COL6A2, VIM, WSB1, FNDC3B, P4HA1, HIF1A, RTN4, EML5, PFN1, ZNF148, SMC4, PTPN14, ARL4C, S100A6, PLIN2, MYO1B, FRMD4A, XPO1, CDH13, HLA-C, ABCA1, UGCG,
EHD2, COLEC10, IGFBP5, KMT2E, MX1, RICTOR, INHBA, ARPC2, CCNL1, CHSY1, GNAS, YWHAB, PHLDA1, TFG, UBA6, MX2, BRWD3, TBL1XR1, NUCKS1, RAB6A, FKBP1A, TRAM2, DPYSL3, TEAD1, MAML2,
PAG1, PLAUR, RNF213, RBMS3, DIAPH3, CENPF, CLMP, UBR5, FAM162A, CAPZA1, RSF1, ZNFX1, FOSL1, RNF168, SNAP25, PDPK1, NPEPPS, RNF24, AFDN, IFITM3, ATP2C1, TMEM123, LGALS1, MMP12, PHIP
